Organism: Rattus norvegicus
Source: Enrichr library DrugMatrix
Set type: genes differentially expressed in rat or human cells and tissues after a compound
Resource: https://ntp.niehs.nih.gov/drugmatrix/

Up-regulated or higher (280):
P4hb, Dnaja2, Pcca, Ppp2ca, Pccb, Chkb, Shank3, Nfe2l2, Alas1, Gpnmb, Myh9, Dyrk2, Cpt1b, Ndel1, Arid2, Rps19, Gda, Lmod2, Gdi2, Bhlhe41, Cltc, Adora3, RGD1564906, Decr1, Tie1,
Rps17, Hprt1, Dusp11, Acta1, Arhgap21, Prdx1, Hmga2, Wipf1, Gsta2, Smarcd3, Rsad2, Ndufb10, Actn2, Sod2, Tob2, Herpud1, Gripap1, Ifngr1, Abra, Slc2a4, Rnasek, Nfe2l1, Glul, Setd1a, Srsf11,
Cycs, Acaa2, Tmed9, Cfl1, Col6a1, Pon2, Sln, Pfkm, Ak3, Alas2, Cav3, Nek9, Cdip1, Ccng1, Akr1b1, Ramp2, Prodh1, Ldb3, Bola1, Plin3, Dync1li2, Tmcc2, Eif3h, Dsp, Rack1,
Ehd1, Stard7, Rpl10, Calm2, Mpst, Tardbp, Postn, Jam2, Rab5if, Sptbn1, Alox15, Prph, Pola2, Rps11, Pgk1, Uqcrc2, Coq3, Fam76a, Pdia3, Luc7l2, Ptcd3, Slc4a1ap, Hspb7, Zcchc7, Rps20,
Ppp1cb, Idh3g, Slc30a9, Tgoln2, Got2, Spag9, Slain2, Fem1b, Atp5mf, Rps6, Cd36, Glod5, Nek7, Snrpel1, Ctbp1, Cox5a, Kdelr1, Vwf, Ankrd13c, Ppp3r1, Cpt2, Ndfip1, Scn7a, Atp2b1, Pttg1ip,
Gclm, Vim, Ldhb, Acadl, Sesn1, Agrn, Rac1, Smim7, Lamb2, Sh3bgr, Afg3l2, Eif5b-ps1, Ndrg4, Ldhal1, Ldha, Ndufa5, Mfn2, Stt3b, Mybpc3, Hnrnpa1, Mrps30, Ubr5, Rcan2, Igfbp5, Nme2,
Eif2b4, Popdc2, Mxd4, Tpm1, Prkar1a, Rxrg, Tpt1, Arl6ip5, Tfam, Pdp1, Vdac3, Ppif, Ap2m1, Rpl29, Tacr1, Hmgn3, Cs, Psmc1, Npm1, Acot13, Ywhah, RGD1561181, Ccdc141, Cd63, Ankrd10,
Trak2, Tnni3, Tarbp2, Tagln2, Bag3, Hspa8, Mrpl18, Usp14, Brox, Dennd5a, Kdelr2, Eif4ebp1, Hadh, Rps8, Bzw2, Sdcbp, Htra3, Slc16a1, Sorbs1, Bri3, Pdk2, Srsf5, Adgre5, Atp5po, Fhl1,
Dstn, Pcmtd2, Ltap1, Inhbe, Dlat, Hnrnpm, Cdv3l1, Tns1, Mgp, Mims1, Chd4, Obscn, Hadhb, Lgals3, Ccdc80, Nnt, Myl3, Cdipt, Nptn, Hk1, LOC100125365, Wsb2, Tspan12, Akt1, Scn1b,
Sparcl1, Wdr13, Inpp5a, Casq2, Laptm4b, Csrp3, Slc6a8, Cav1, Cryab, Npc2, Ivns1abp, C1qb, Arl8b, Eln, Mdh1, C1qbp, Acox1, Tmed2, Irak1, Fgf9, Lrpprc, Etnk1, Tfrc, Sorbs2, Vegfa,
Pmp22, Slc25a3, Ogt, Ola1, Uqcrh, Sdhd, Itgb1, Atp5pb, Ppfibp1, Vdac2, Tmod1, Slc25a20, Rpsa, Klhl41, Chchd3, Inha, Pgam1, Myh11, Rapgef5, Khdc4, Trak1, Zfp36l1, Depp1, Fkbp1a, Rpl32,
Anxa1, Bpgm, Ckm, Pgm1, Mdh2

Down-regulated or lower (320):
Bola3, Armcx3, Rab11b, Bmal1, Trnt1, St3gal6, Lcp1, Kcnk3, Clybl, Ccl6, Acta2, Isg20l1, Ndufaf8, Cox17, Lamtor4, Kcnt1, Timp4, Kmt2b, Fads3, LOC100910973, Klf9, Lamtor2, Emc6, Esd, Usp28,
Amfr, Nudt3, Acat1, Ndufs7, Kgd4, Selenoh, Mef2a, RT1-Da, Psma5, Mrpl9, Ivd, Psmb10, Lias, Mrpl30, Cyb5a, Kcna2, Micos10, S100a16, Crat, Atp5mc1, Txn1, Mlip, Asic3, Mpc1, Atp6v1c1,
Mgat3, Hmgn1, Rangrf, Timm21, Ccn2, LOC690109, Trim63, Naxe, Snw1, Gars1, Pmvk, Mrpl45, Adprs, Gstp1, Apln, Stmn1, Guk1, Ppp1r3c, RGD1565889, Lamtor1, Dpp7, Penk, Lix1l, Hspe1, Cisd1,
Stmp1, Rhot1, Ndufb11, Ntm, Pgap6, Ttn, Eef1b2, Fmc1, Pcsk7, Dnlz, Hbs1l, Tcea3, Lage3, Ccnd2, Gspt1, Araf, Selenow, Bckdhb, Iqsec2, Snapin, Tmem147, Popdc1, Pts, Cox7b, Fcf1,
Ptpn11, Acadvl, Rhoc, Gnb1, Commd8, Ndufb8, Habp4, Mesd, Pacc1, Tle5, Tmem38a, Tuba1b, Ndufb5, Zfand6, Psmb3, Rnf10, Sf3b2, Usp5, Clu, Ndufa10l1, Hcfc1r1, Wbp2, Tcf4, Itga7, Fhl2,
Maf1, Idi1, Banf1, Rnf114, Emc2, Fam111a, Csde1, Bsg, Zdhhc4, Ppa1, Tpm4, Pdss2, Slc38a2, LOC312678, Rgs5, Tsc22d1, Xirp1, Sert1, Mrfap1, Ntmt1, Nptxr, Gapvd1, LOC685548, Pnpt1, Cops9,
Ndufs2, Anapc11, Sbk1, Ptp4a3, Mrpl14, Pfdn1, Slc6a18, Tmem14c, Eef1g, Slc35f5, Nlgn2, Ybx3, Mrps5, Plbd1, Pecr, Abca1, C20h6orf136, Dcn, Dnajc15, Nrep, Plekhf1, S100a1, Psmd13, Rpl6, Pth2r,
Ctdsp1, Prc1, Dram2, Dnpep, Napa, Atp5mc2, Sdhb, Sms, Gja1, Trap1, G0s2, Abcf2, Mrps12, Igfbp3, Tmem204, Lamb1, Shisa5, Rpl39, Etfb, Rai14, Atp5f1c, Lamp1, Coq7, Nap1l4, Mrpl42,
Itm2c, Plpp3, Pklr, Retsat, Tmem134, Cdk19, Gbe1, Churc1, Pkdcc, Ddit4l, Tsen34, Tbce, Uncx, Cox7a2l, Pnpla2, Tubb4b, Ugp2, Ubl4a, Gipc2, Mbd3, Macrod1, Tmem126a, Pkig, Rbpms2, Fermt2,
Tmem256, Gadd45a, Thada, Apoo, Ciapin1, C18h18orf32, Pabir1, Gnat3, Timp2, Pacsin3, Ucp2, Tbpl1, Pole4, Palm2akap2, Uqcc2, Zfp330, Rpl23, Smad5, Phb2, Bnip1, Mrps25, Clpx, Anapc2, Mrpl28, Dnajc9,
Mcee, Btg2, Rtl8a, Cavin3, Rarres2, Polr2i, Atp5mc3, Col5a3, Pacsin2, Sar1b, Bcap31, Hspa5, Akr1a1, Polr2c, Echs1, Coa5, Lzts2, Dst, Ufl1, Aldh6a1, Trappc1, Slc25a4, Cox6a2, Fuom, Nipsnap1,
Rnaset2, Kansl2, Myadm, Ibsp, Cox10, Lgals3bp, Zeb1, Atp1b1, Samm50, Ndufa3, Tefm, Brd2, Rexo2, Mrps24, Ppp1r14c, Selenop, Fabp4, Ddi2, Mrps7, Ube2z, Cmbl, Fth1, Stat3, Card19, Sparc,
Ca14, Hhatl, Puf60, Hsbp1, Cul3, Cidea, Ehd2, Dhrs7c, Cox8b, Prkd3, Hibadh, Kansl3, Atp5f1a, Cavin2, Agl, Ehd4, Dynll2, Nit1, Cstb, Txnip

Gene list: Terazosin-657 mg/kg in Water-Rat-Heart-1d
